# C5ORF58

Organism: Homo sapiens
Source: Enrichr library LINCS L1000 CRISPR KO Consensus Sigs
Set type: genes differentially expressed after knockdown, knockout, mutation or overexpression of the named gene
Resource: https://maayanlab.cloud/sigcom-lincs/#/Download

Up-regulated or higher (245):
ABCC4, ACKR1, ACOT7, ACTA1, ADIRF, ADO, AGPAT5, AGRN, AGTR1, AKR7A2, AKR7A3, ALDOA, ALDOB, ANPEP, APOB, APOD, ARHGAP29, ARNT2, ASRGL1, ATP2A3, ATP6V0A1, ATP6V0D1, BANK1, BICC1, BTK,
C4BPA, CAMSAP2, CBX3, CCL19, CCL21, CCNF, CCP110, CD40, CDC42BPB, CDC42EP3, CDH16, CDKN1B, CENPM, CHAC1, CHMP6, CHRDL1, CIT, CKM, CLC, CLEC10A, COL14A1, COL4A3, CRIP2, CRISP3, CRISPLD2,
CRP, CTBP2, CTNND1, CXCL12, CXCL14, CYP1B1, DCN, DCXR, DDAH1, DDX11, DEGS1, DGKZ, DHCR24, DHRS11, DSC1, EEF1A2, EIF3B, ELAC2, ELF4, ELN, ENO3, ERI2, FABP1, FABP4, FANCG,
FARP1, FASN, FBLN1, FCRL2, FGFR3, FHOD3, FKBP4, FLG, FOXM1, FST, G0S2, GALC, GAS1, GAS6, GLS, GNA11, GNG11, GOLGA8A, GPAA1, GREM1, GSE1, GSTM3, GTSE1, GUSB, HAUS3,
HDC, HELLS, HEPH, HERC2, HIP1R, HNRNPA3, HNRNPM, HSD17B2, IGFBP4, INTS1, JCHAIN, KAZN, KIAA0930, KLHL41, LAMA5, LAMP1, LBP, LDOC1, LEFTY1, LGALS4, LGR4, LPCAT1, LPCAT4, LSM5, LUM,
MBOAT7, MCM5, MCM7, MFAP3L, MGLL, MICALL2, MMP3, MOK, MUC2, MYBL1, MYH2, MYL1, MYL2, NDE1, NFATC3, NNMT, NOTCH2NLA, NPTX1, NPTX2, NPY1R, NR2F6, NUP85, NXN, ODC1, OLFM4,
ORC1, PAX5, PBLD, PDCD4, PDGFRA, PDLIM5, PDPK1, PDZRN3, PFKM, PHTF2, PID1, PLA2G4A, PLA2G7, PLK1, PLXNB2, PMM1, POGLUT2, PPOX, PPP1R3C, PPP3CA, PRG2, PRKCZ, PRODH, PROM1, PRSS3,
PRUNE2, PYCARD, QPRT, RAD51AP1, RAI2, RDH14, RNPS1, RPS6KA2, RTN2, RTN3, SCAF4, SCAND1, SCGB1D2, SCGB2A2, SDC1, SEMA5A, SEMA6A, SI, SIKE1, SLC16A6, SLC25A1, SLC26A3, SLC30A1, SLC36A1, SLC37A4,
SLC38A1, SLC3A1, SLC6A8, SOCS2, SPINK1, SRPX, SST, SUPV3L1, TACC3, TAGLN, TARDBP, TBL1XR1, TECR, TENT4A, TFF3, TFRC, THOC6, THY1, TIMM22, TMEM164, TNNC2, TNNI1, TNNI2, TNNT1, TNNT3,
TOB1, TPSAB1, TPSB2, TRIM8, TSLIG3A, TSPAN4, TST, TTLL12, TTN, TUBA4A, UGT2B17, USP22, VPS13A, WT1, XK, XPNPEP1, XYLT1, ZBTB18, ZBTB7A, ZNF217

Down-regulated or lower (248):
A2M, ABCG2, ABLIM1, ACOX2, ACTB, ADGRL2, ADM, ADORA2B, AIM2, AKR1B10, ALDH1A1, ALDH3A1, ALOX5AP, ANOS1, ANXA1, ARHGDIB, ARHGEF3, ARHGEF6, ARPC5, ATF3, B2M, B3GNT2, BAG2, BCAT1, BCL6,
BEX4, BHMT2, BIK, BMP4, BMP7, BST2, C1RL, C1S, CAPG, CAPZB, CCNB1IP1, CD14, CD163, CD164, CD2, CD3D, CD53, CD99, CDH3, CEMIP, CES1, CFB, CFI, CHI3L2, CLDND1,
COG5, COG7, CP, CPD, CPVL, CST1, CSTA, CTSB, CTSS, CTTN, CXADR, CXCL10, CXCL8, DEPP1, DKK1, DNASE2, DPYD, EDN3, EGFL6, ELL2, ELOVL2, EMP1, ENSA, F12, FABP5,
FBN2, FCGR2A, FMO4, FRS2, FXYD5, GANAB, GBP1, GBP2, GCH1, GCLC, GLIPR1, GLRX, GLUL, GNA13, GNAS, GPR37, GPRC5A, HCLS1, HLA-A, HLA-B, HLA-C, HLA-E, HLA-F, HMGCS1, HOXB2,
HSPB1, IFI16, IFI27, IFI44, IFI44L, IFIH1, IFIT1, IFITM3, IGFBP2, IKBKE, IL1RN, IL6ST, IQGAP2, ISG20, ITGB2, KDM3A, KIF5C, KLF9, KRT13, KRT15, KRT5, KRT6A, KRT7, KYNU, LAIR1,
LAMP3, LAPTM5, LCP2, LMO3, LTF, LYRM4, MAFF, MAL, MAX, MED21, MED6, MGP, MKNK1, MREG, MS4A4A, MS4A6A, MTUS1, MX1, NDFIP1, NEBL, NEK7, NFYA, NMB, NMI, NNT,
NPM1, NRN1, OAS1, OAS2, OAS3, P4HA2, PAK1, PCLAF, PEA15, PHF11, PI3, PIGP, PITX1, PLAUR, PLBD1, PLS3, PLSCR1, PNMA2, PNRC1, PRAME, PRF1, PRNP, PSAP, PSMA3, PSMB8,
PSMB9, PTPRG, QRSL1, RAD23B, RANBP9, RARRES1, RBMS1, REEP5, RELB, RETREG1, RGS10, RHOA, RHOB, RIOK3, RMND1, RNF14, S100A2, S100A7, S100A8, S100A9, SAT1, SCAMP1, SELENOP, SELENOT, SELL,
SERINC3, SERPINB2, SERPINB9, SHTN1, SLA, SLC16A1, SLC1A3, SLPI, SOD2, SPARCL1, SPRED2, SPRR1B, SPRR3, SPRY1, SRPX2, SRSF1, SRSF5, SSX1, STAT1, STEAP1, STK38L, STX12, SYT11, TACSTD2, TAGLN2,
TANK, TMED9, TMEM230, TNFAIP3, TNFAIP8, TNFSF10, TNFSF4, TOX, TPM4, TRAF1, TRIM16, TRIM22, TRIP6, TSPAN31, TSPAN6, UBE2H, UBE2L6, UCHL1, USP18, VSNL1, WFDC2, XAF1, YIPF5
